Gene list: BRD-K63864604
Species: Homo sapiens
Database: Harmonizome dataset LINCS L1000 CMAP Chemical Perturbation Consensus Signatures
Set type: small molecule perturbation
Association: gene-small molecule associations by differential expression of gene following small molecule perturbation
Measurement: gene expression by L1000 assay

Increased expression (220):
GMNN CACNA1D CNOT6 NAA50 MAPK1IP1L ASIC2 ATP2B2 CSK LAT2 ETS2 MGAT1 HACD2 ZNF200 LRRC40 CHTOP NOL4 MIA3 UBE2W SPAG1 GPNMB PRND HSP90B2P RAB2A GPSM2 KRT23
ZNF337 KCND2 TAF5L ITGB5 STK25 MISP CYP3A5 PCLO KIAA0319 PYGB GRHL2 COL10A1 DCAF15 MTDH GTF3C5 PASK UBQLN3 TYW2 SMNDC1 ADAP1 WT1 RRM2 TMEM106B MTCH2 CRB1
ZNF443 FRMPD4 SCN2A ZCCHC10 GPR17 DEDD INTS1 E2F3 LOXL1 KIF25 MRPL4 KDM5C RBM38 DHPS STAG3 ERGIC2 ENTPD6 AKAP11 ASF1B SP4 HPS5 PLXNB1 THOC7 GCH1 ZMPSTE24
LIMK2 SIM2 MCM4 MC4R MSH6 STIMATE BCL7A GYG1 SNRNP35 DKKL1 BSN HPCAL4 USP22 RNF31 FURIN HEATR6 PIN1 RGS13 AAK1 CLEC2D FARP2 THBS1 WASL KMT2B PPP1CB
STXBP3 RNF6 ADAMTS5 RPP38 TMX1 PRMT2IP ALDH3A2 OXCT1 AMIGO2 DENR SEC24C CEP15 CCNE1 VAPA ALDH5A1 MTCL2 EIF3M TRIM33 CHODL CNKSR2 PSG4 GAPDHS SYMPK DLGAP2 PMAIP1
TAF2 TFRC NUSAP1 TMPRSS4 HTR1E CBX3 COIL MYOM1 BTBD8 STXBP5L RASAL1 TCP11 OBI1 VPS4B AASDHPPT SLFN12 FRMD4B SPTBN2 DGKB CFAP69 ZIM2 RASSF7 SOS2 DOCK4 ALS2CL
ZC2HC1A ZPBP SYN1 TNFRSF9 RAP1A E2F1 PSMG2 KLK11 ETF1 ZNF180 MICU2 PLPPR2 CCDC7 G3BP1 TIMM9 DYRK1B TARS1 TLL2 NDUFA5 ZBED2 CYRIA PMS2P5 ZNF350 RNF139 ASRGL1
PSMC6 THOP1 ENC1 RWDD2A MME PSMG1 UPK3B CILP RFK SYNDIG1 ANXA9 SAR1B WDR82 IL15RA SHANK2 CRNKL1 CACNG3 SAC3D1 INPP5B TDO2 H2AC25 CCR5 CAMSAP2 C2CD2L ADGRE1
PHLDA2 MRM2 KIF3A SH2D2A SMARCB1 GTF2E1 RUNDC3A BRWD1 LGR4 AMBRA1 SLC6A2 SRPRB ARGLU1 ACRV1 BCL2L1 SCN3B TMEM168 DDB2 CSTF3 IZUMO4

Decreased expression (195):
DNMBP, FCGRT, EMP3, ZNF385D, COLGALT2, PIGG, CXCL14, ARMCX3, RXRG, KRT1, TAPBPL, NOLC1, PDIA4, HYDIN, NIBAN1, KRT37, PPP2CB, PIGR, DRD3, COL9A3, ITPRID2, MMS19, KLF2, PDK1, CALML3,
FMO4, ESPN, MAP2K6, CYTL1, ARHGEF40, HLA-C, RGS19, MYLIP, COL13A1, SMAGP, STX2, FN3KRP, CMA1, LYPLA2, NME4, TBCA, VIM, ITGB1, GRB10, MS4A2, TPBG, SALL1, NGFR, ANGPTL7, IL11,
STAB2, H2BC9, IGFBP6, TPSAB1, HSPB1, FOXC2, DAD1, OLFML2A, RET, FNDC3B, FABP3, GDNF, AHCYL2, AMELY, ACLY, ZNF189, AP3B1, CPA3, AFF3, LRRC17, RTL8C, TFPI, ECI2, S1PR2, SPTLC2,
THNSL2, KRT75, RETN, ADGRE5, QDPR, ERLIN1, ADD3, IL36R, C11orf21, SMARCAL1, SOX9, ZNF154, LITAF, IL11RA, ARHGAP19, MAN2A1, FZD7, RIPOR1, GLIPR1, ITGA7, TENT5A, EFEMP2, PDE6B, MATN4, DXO,
LMAN2L, PPP1R11, LTB, FAM215A, GLCE, CSRP2, SLC46A3, MYEF2, GUF1, CAPN2, PLOD1, TLX1, SLCO4C1, HOXA2, SLC39A2, GPR20, OSBPL1A, IL1RAPL1, LDLRAP1, CERS6, PTPRZ1, CHRNA9, ADAMTSL2, CDA, CYP7A1,
TRIOBP, CD177, SORD, FEZ2, TCTN3, SLC52A1, TRO, CTNS, JCHAIN, DLG1, SLCO2A1, HMGA2, BCCIP, KRT2, HGF, TPK1, PHAF1, DEFA6, CUTA, AQP3, DPAGT1, PIK3C3, NPY1R, HTRA1, ZNF395,
ENTREP3, DCAKD, TMEM131, SLC2A3, MAP4K4, TTLL5, NMB, AKR1D1, LDAF1, LARP6, ACSM3, IGFALS, MCAM, GAST, KCNJ12, ACSS3, INTS9, LIPF, SPRY2, SLC2A6, NOC3L, WWC3, CORO2B, ARMCX2, HACD1,
BIN2, OTUD7B, BEX3, GRAP2, P3H2, GNB1, SH2B3, TAL1, DSG1, PPARA, NUP205, SEM1, ETV3, CTNNA1, KRCC1, HP1BP3, H2BC14, NMRK1, ANKRD1, HOXB8
